# BRD-K29395450_PIK-93_MDAMB231_24_h_10_um

Organism: Homo sapiens
Source: Harmonizome dataset LINCS L1000 CMAP Signatures of Differentially Expressed Genes for Small Molecules
Set type: small molecule perturbation
Association: gene-small molecule associations by differential expression of gene following small molecule perturbation
Measurement: gene expression by L1000 assay

Increased expression (51):
- CLU (clusterin)
- AKR1C2 (aldo-keto reductase family 1 member C2)
- GBP2 (guanylate binding protein 2)
- CRABP2 (cellular retinoic acid binding protein 2)
- CEMIP (cell migration inducing hyaluronidase 1)
- GPX3 (glutathione peroxidase 3)
- DHRS3 (dehydrogenase/reductase 3)
- SERPINB9 (serpin family B member 9)
- PLSCR4 (phospholipid scramblase 4)
- FAXDC2 (fatty acid hydroxylase domain containing 2)
- AKR1C1 (aldo-keto reductase family 1 member C1)
- VAMP8 (vesicle associated membrane protein 8)
- GABARAPL1 (GABA type A receptor associated protein like 1)
- MMD (monocyte to macrophage differentiation associated)
- TFPI (tissue factor pathway inhibitor)
- APOD (apolipoprotein D)
- CTSB (cathepsin B)
- ADD3 (adducin 3)
- SCNN1A (sodium channel epithelial 1 subunit alpha)
- RALGDS (ral guanine nucleotide dissociation stimulator)
- POLD4 (DNA polymerase delta 4, accessory subunit)
- PGLS (6-phosphogluconolactonase)
- RSRP1 (arginine and serine rich protein 1)
- PBXIP1 (PBX homeobox interacting protein 1)
- ABCC3 (ATP binding cassette subfamily C member 3)
- FABP4 (fatty acid binding protein 4)
- BLVRB (biliverdin reductase B)
- JUP (junction plakoglobin)
- ST6GAL1 (ST6 beta-galactoside alpha-2,6-sialyltransferase 1)
- SLC38A2 (solute carrier family 38 member 2)
- PPOX (protoporphyrinogen oxidase)
- YPEL5 (yippee like 5)
- TUBB2A (tubulin beta 2A class IIa)
- C1RL (complement C1r subcomponent like)
- MGLL (monoglyceride lipase)
- TCIM (transcriptional and immune response regulator)
- ST3GAL5 (ST3 beta-galactoside alpha-2,3-sialyltransferase 5)
- CDKN1C (cyclin dependent kinase inhibitor 1C)
- CBLB (Cbl proto-oncogene B)
- ZNF451 (zinc finger protein 451)
- NIPSNAP1 (nipsnap homolog 1)
- MAGED2 (MAGE family member D2)
- WSB1 (WD repeat and SOCS box containing 1)
- TXNIP (thioredoxin interacting protein)
- STXBP2 (syntaxin binding protein 2)
- SELENBP1 (selenium binding protein 1)
- 1060P11.3
- LXN (latexin)
- MBOAT7 (membrane bound acylglycerophosphatidylinositol O-acyltransferase MBOAT7)
- MDK (midkine)
- MXI1 (MAX interactor 1, dimerization protein)

Decreased expression (27):
ATAD2, ABCE1, FEN1, CDC25A, ANPEP, CSTA, DNMT1, ACTN1, MELK, CDCA4, PFN2, NKX3-1, RFC3, HMGB2, FOSL1, ADRB2, CENPU, MYBPC1, RRS1, TOP2A, MYBL1, TMEM158, NETO2, CTPS1, MMP9,
CCNA2, FABP7
